AB-41-IO16_0.01uM
Homo sapiens, Harmonizome dataset NIBR DRUG-seq U2OS MoA Box Gene Expression Profiles

Dose=0.01uM (Novartis)

Set type: drug perturbation
Association: gene-drug perturbation associations by differential expression of gene following drug perturbation
Measurement: gene expression by RNA-seq

Increased expression (13):
RPS3 APRT MORF4L2 RPL15 ARHGEF39 ZNF740 RHOG OST4 TUBB CCNI GPS1 IFRD2 CSNK1E

Decreased expression (4):
TCEAL8, HERPUD1, PFKM, TUSC3
